Gene set: CRCGN016_MCF10A.TP53.M_24H:M13
Species: Homo sapiens
Database: Harmonizome dataset Carcinogenome Chemical Perturbation Carcinogenicity Signatures
Description: benzo(b)fluoranthene 98.8 um perturbation at 24 h in MCF10A.TP53.M (Carcinogenome)
Set type: small molecule perturbation
Association: gene-small molecule perturbation associations by differential expression of gene following small molecule perturbation
Measurement: gene expression by L1000 assay

Increased expression (9):
- CNRIP1 (cannabinoid receptor interacting protein 1)
- ABHD6 (abhydrolase domain containing 6, acylglycerol lipase)
- SGCB (sarcoglycan beta)
- SMIM40 (small integral membrane protein 40)
- BIRC2 (baculoviral IAP repeat containing 2)
- HBB (hemoglobin subunit beta)
- APBB2 (amyloid beta precursor protein binding family B member 2)
- TIPARP (TCDD inducible poly(ADP-ribose) polymerase)
- CRELD2 (CRELD disulfide isomerase 2)

Decreased expression (8):
ADI1, CTNND1, SLC35F2, PGAM4, RNF167, CAPN2, GRWD1, CLDN6
